Organism: Homo sapiens
Source: Harmonizome dataset LINCS L1000 CMAP CRISPR Knockout Consensus Signatures
Set type: gene perturbation
Association: gene-gene associations by differential expression of gene A following perturbation of gene B
Measurement: gene expression by L1000 assay

Increased expression (250):
LTF, NPR3, KRT14, TACSTD2, GABRP, CD59, SOX9, HK1, DNAJA3, DSP, KRT17, MICAL2, ADO, S100A7, TUBA4A, SIRT3, KRT5, STK38L, MMP7, PITX3, SERPINB5, CEMIP, FABP7, ELF5, RNF167,
TM4SF1, RRS1, KRT15, NIBAN1, IFITM1, GALNT1, PRKCA, MARCKS, HACD1, TARP, BBOX1, NEDD9, ACTN1, PHLDA1, GJA1, LRRN3, CLIC3, MPO, ADM, LTBP1, GLS, PDZK1IP1, KRT16, SERPINB2, DAD1,
DRC9, VWA8, CHI3L2, ATP10D, IFITM2, KCNN4, GPI, LCN2, TUG1, ALG8, ALCAM, SLC5A6, PTPN7, MAPK1IP1L, SERPINE2, EGR2, COG7, HBD, ATXN1, ADK, CXCL5, RASGRP3, BMAL2, PADI2, PEA15,
SRGN, COG5, CSRP3, IRF6, FOXC1, GRAMD2B, CRISP3, ETHE1, GET1, RPP40, IFIH1, KRT6B, MMP12, OPTN, RHOBTB1, FSCN1, TARBP1, RSL1D1, PDE4B, WASHC4, PAH, TOX, MAP7, YARS1, REEP5,
BAMBI, CREB3L2, HOPX, BASP1, NBAS, CCNB1IP1, GLIPR1, PLBD1, IFITM3, MYO1C, LYPD3, PAPSS1, DCUN1D4, EREG, PLAU, KRT7, IL1RN, SARS1, PI3, S100P, ID4, JUNB, CLNS1A, MSMO1, SORBS2,
TPP1, ABHD4, PREPL, MYBPC1, ACTA2, ITK, SCEL, DKK1, AQP4, RGCC, TPD52L1, TNFRSF12A, BEX3, SERPINI1, PAK1, TMEM147, MBOAT2, CASC3, CARHSP1, VEGFC, MYBL1, SCRG1, HSPH1, ANKRD27, HTRA1,
SIK1, LTA4H, KRT6A, KIFAP3, SMC6, PLAUR, STC2, FOSL1, SH3YL1, ADAM12, TP53I3, BABAM2, CLEC2D, VCAN, HIVEP2, ATP8B4, INHBA, GPR88, KLF9, TRPS1, ADD3, NCOA1, DNAJC6, NAB1, ENC1,
HOMER3, MYO6, PEG10, RASGRP1, GPR171, LEPR, NDP, FOSL2, CTSS, TM6SF1, FGF1, ZFP36L2, TBX21, IKBKE, DLK1, SLC2A10, S100A12, CEACAM1, CNOT4, ASCC1, RELB, DAB2, ATP11B, PMM2, DRG1,
CST7, CLCN3, GUCY2C, ARF4, IER2, POPDC3, FXYD5, KRT23, COX7A2L, CCT4, PRG2, KLF10, ALOX5AP, BPI, LRRC8D, TTC27, ZNF146, ZNF277, DSC2, HS2ST1, PPBP, AGT, NFATC3, CALB1, FGGY,
TALDO1, SLC27A2, WNT5B, VSNL1, MGAM, F5, CUL4B, DUSP2, CAPN3, SNAP25, ZIC1, GFAP, MS4A1, SND1, ERAP2, BTN3A1, RHOB, CETN2, EXTL2, ANKRD13C-DT, SYT11, GCA, DACH1, PSMD10, KYAT3

Decreased expression (249):
CXCL14, SERPINF1, ADIRF, OLFM1, MATN2, GNA11, CCL19, RGS5, DEGS1, LSM5, TFPI2, APOD, CYP4B1, RETREG1, LY6E, HSPB8, TBC1D9, TFF3, UCP2, PLA2G2A, INSR, CFD, TLE5, CHRDL1, SCNN1A,
COL6A2, NVL, NPTX2, ZNF721, SETBP1, CD320, HOXC6, TSPAN13, MAOA, FRZB, TPSAB1, FASN, ESR1, ADGRG2, SLC20A1, ITIH5, SLC3A1, OPHN1, TMT1A, BCHE, NPY1R, HSPB1, DKFZP586I1420, TMEM176B, SYBU,
TIMM17B, TMSB15A, LGALS13, ARHGAP29, SCGB2A1, CASP7, LYZ, AEBP1, CNPY3, PRKCB, CASP2, TMEM255A, FBXW12, SLIT2, NXN, CALCA, CYP2B6, ID2, HNRNPA1, SDC2, CD99, FADS1, ITM2C, HHEX, C7,
ALDH1A1, THBS4, PLLP, MTUS1, RARRES2, CCL21, MYH11, HELLS, NR2F2, MFAP4, GSR, CLEC2B, ZNF160, ADAMDEC1, HOXB2, SPINK1, ERBB3, PPP1R1A, ACKR3, PDIA4, HSD17B2, TXN, SCAND1, STXBP2, MECOM,
SLC38A1, PLAAT4, RBM3, GAS1, ISL1, FGFR1, FOXF1, ADCY1, TYROBP, CHP2, CXADR, RAI2, L1CAM, SELENOP, EMP3, SPON2, REEP1, COX6C, LAMP5, LGALS3BP, MUC2, NLGN4X, FAM13A, SCD5, PDGFRL,
HAUS2, EMP2, GNAS, SERPING1, NPEPL1, FCGBP, HNRNPL, ATP5ME, SPRY4, MAZ, UGCG, LAMB1, GPRC5C, VPS28, S100A4, FIS1, CXCL9, PLAT, MCAM, NELL2, CFH, HNRNPH1, EDN3, MMP15, MEN1,
CPT1A, TCIM, ATP8B1, PTPN3, ARHGAP4, COLEC12, GOLGA8A, PTP4A3, CNIH4, LTBP4, KAZN, CTBP1, HNRNPA2B1, DES, ADGRF5, PAXIP1, PLN, RPS4Y1, TMX4, LOXL1, NOTCH2NLA, ADGRG6, IGF1, DPT, PLA1A,
KIF1A, HNRNPR, ANKRD10, REG1B, ASS1, ADAMTSL3, APRT, MT1M, ARNT2, DCHS1, HNRNPM, TLE2, TCF4, PLTP, TBC1D9B, GABRE, SMARCC2, CLCA4, PSMD11, SERINC5, PTGDS, ATP1B3, DNMT1, CHIC2, RAP1GAP,
C3, MDM2, SEMA6A, SLC30A1, ELAC2, A2M, MYO5C, FOXJ3, HOXD1, MZT2A, GTSE1, SAFB2, CPE, TIMP3, ACKR1, AQP8, CLGN, ZBTB20, RET, ACACB, EEF1A2, AGAP1, COX7B, NUTF2, MUC4,
RTN1, ACAT1, SELENBP1, ATP5MG, MGLL, SCAF4, MAFB, APOB, BARD1, PTMA, RUFY2, PRDX2, TCTA, PGF, CTSC, GUSB, TBCA, KRT20, FKBP4, GULP1, ABHD3, KIF14, PCDH17, SNRPE

Gene list: MIA3
melanoma inhibitory activity family, member 3.  (NCBI Entrez Gene Database, 375056)
Link: https://ncbi.nlm.nih.gov/gene/375056
